Organism: Homo sapiens
Source: Harmonizome dataset CM4AI KOLF21J CRISPRi Gene Perturbation Atlas
Set type: gene perturbation
Association: gene-gene perturbation associations by differential expression of gene A following perturbation of gene B
Measurement: gene expression by RNA-seq

Increased expression (299):
CHL1, LRRK2, CCR3, SPEF2, PROZ, PLCL1, CRHBP, VSTM2B, ZBTB42, MAPK11, PRR4, STYXL2, FAM186A, DNAH12, HSD17B13, FAM229A, SIM1, CXCL14, DPRX, BHLHE40, MYL5, EIF2S3B, BTLA, AMMECR1, TBC1D28,
PLIN4, GPR34, CPNE5, ABCC3, LDHD, POU5F2, FLACC1, TPPP, ZAN, TMEM215, NMUR1, MYH13, OVCH2, LGALS4, PF4V1, STARD6, SETSIP, HBZ, SOX30, SSX1, B3GNT9, PTGS1, GPAT2, OXER1, ALG10B,
RNASEL, TWIST1, APOA1, SPAG4, MPPED1, DUXB, NPR3, FGF8, ICAM5, CHRDL2, OR56A5, NWD1, STOML3, OOSP1, IL17B, ATP2B3, PANO1, LEP, RBP4, PLK5, FAM153A, GFRA4, PDYN, PCDHB6, MTNR1B,
PEAR1, SLC22A11, CDKN2B, PTH2, SLC15A5, SCGB3A1, ACTL10, KLRK1, GPR75, TMPRSS11F, AGTR1, CLEC12A, CLEC12B, SLC5A7, FGD2, SLC2A5, ATP13A5, SLC16A6, PRB3, NCKAP1L, CCDC13, OR8D1, PCDH8, GNAT3, C1orf146,
ARRDC5, HAPLN1, BHLHA9, HAS1, CA7, UBE2U, PRB4, PLXNB3, GIMAP5, KCNRG, HCRTR2, TRIM73, REN, SLC9C2, SUSD2, CRIP1, PCDHGC3, GPX6, PDZRN4, H3-5, ILDR2, KCNU1, CCDC9B, SCNN1B, NSG2,
NTN5, EOLA1, UBXN10, THBD, PPP1R14C, AVPR1A, FAM163A, PSKH2, YIPF7, DRD2, NUPR1, SERPINA5, LYL1, COMP, CDK20, IDI2, CBLIF, SLC38A8, FAM151A, SPAAR, WNT4, CIMAP1D, DEFB109B, LRRC26, MAP3K4-AS1,
SIDT1, PHOX2A, CIMAP2, CCNA1, PCDH20, AJM1, PSG8, TCAP, MYH7B, CHCT1, LY6G6D, SERTM2, EFCAB12, FAIM2, MEIS1, UTS2B, ARR3, ST18, OSTN, DYNLRB2, DNAJC28, LY6K, PRSS50, RASD1, TSPAN32,
ZMYND12, CIDEA, WDR64, CARD6, EPX, UGT2A1, HTR4, CLCNKB, LRG1, IL10RA, PRAP1, PRG4, TMEM86B, MMP3, USP17L7, STOX2, GNG8, OR3A1, ACOX2, FMO1, FIMP1, CT55, KRT86, LCNL1, MGAM,
CEBPA, DQX1, PIH1D2, C11orf91, NACA2, AQP4, KCNC2, MUSTN1, PCDHGB5, BAIAP3, GABRD, TBC1D3L, GP1BB, EPYC, RELL2, MRPL45, EDRF1, IRGM, PPP2R5B, FBXO43, FBXL4, APP, ESRRG, ZNF507, RTN4IP1,
H4C2, KCNK6, ATF1, TBC1D19, BRIP1, FMC1, FRAS1, DYNC1H1, SCAI, CENPI, PIGQ, PTPN11, NDUFB1, GLRA3, MORN5, RAB33B, APELA, AMOTL1, DBP, TAF1, KCNIP4, PICK1, CAPRIN1, USH2A, PABPC4L,
LY96, B3GALT2, GABPB1, ZNF670, C1orf54, CUL3, CALCOCO1, SLC67A1, BCL2L11, ASPG, ITGA7, MAP3K21, HTR2C, FZD8, PDS5B, QSOX1, FXR1, PTPRR, IDI1, SPSB4, CHST8, PRSS48, DYRK4, VEGFA, TRAPPC14,
GET1, RALA, DYNLL2, NKAPD1, SLC75A1, FLOT1, ZFP41, TGS1, TRDMT1, ZNF700, GPCPD1, ABHD17A, RPRD2, TIMM29, SAXO2, PTBP3, LRRC34, ACSF3, CCDC14, FOS, CDRT4, MARCKS, EEF1A2, TTLL12

Decreased expression (124):
TTC22, ZBTB47, ACVR1C, MAFF, KLK8, TIPE3, TOMM40L, SPTLC3, TMEM213, CD164L2, CPB2, IFI6, SMCO3, EBI3, MSANTD1, ADAM21, DCST2, CLNK, PTGER4, CA9, C17orf114, TMEM272, PLAAT4, TMEM190, ADGRG1,
FAM78A, GIPR, HRH1, CFAP74, SPOCK2, ZFP57, OR2AG2, TMEM100, CMPK2, ERVV-2, RTBDN, NGFR, OXSM, CRHR1, CDH15, CELA2B, CARD9, LRRC19, AZIN2, SPATA45, MXRA8, HTR3A, MEGF10-DT, SIRPA, FLT1,
LSM5, IGLON5, PINLYP, GTPBP6, VTI1B, TRPC5, SIN3B, SNRNP25, STK3, CACUL1, MADD, MARCHF9, MMP19, TMEM121B, ZFYVE1, GABRA2, E2F6, B9D2, H2AC4, CUEDC1, PEX11A, XPNPEP1, LNX1, PLA2G6, TMEM59,
IRX2, IL23A, ATP6V1G2, ADGRA2, SYNE4, TRIO, TEKT3, TCF7L1, SOS1, SPRY4, CHEK2, H2AZ2, SLC49A4, TSPO, BEST4, DOK5, MME, NCLN, IQUB, ATG14, TIMM17B, ADAMTS16, SLMAP, FYRD1, KRT7,
MATN3, PAQR4, SYNJ2, NTF3, GEMIN5, OLA1, PMS2, IRF2BPL, WASF2, ONECUT1, GALK1, UQCRH, ATOX1, KPNA6, ATP5MF, ADM, TLCD5, SLC60A2, DARS2, IFNAR2, ENG, MARCHF7, POLR3D, UBE2F

Gene set: NTF4
neurotrophin 4. This gene is a member of a family of neurotrophic factors, neurotrophins, that control survival and differentiation of mammalian neurons. The expression of this gene is ubiquitous and less influenced by environmental signals. While knock-outs of other neurotrophins including nerve growth factor, brain-derived neurotrophic factor, and neurotrophin 3 prove lethal during early postnatal development, NTF5-deficient mice only show minor cellular deficits and develop normally to adulthood. [provided by RefSeq, Jul 2008] (NCBI Entrez Gene Database, 4909)
